# LJP006 PC3 24H-withaferin-a-10

Organism: Homo sapiens
Source: Enrichr library LINCS L1000 Chem Pert
Set type: genes differentially expressed after treatment with a drug or compound
Resource: https://clue.io/

Up-regulated or higher (143):
- ADAMTS1 (ADAM metallopeptidase with thrombospondin type 1 motif 1)
- ADM (adrenomedullin)
- ALDH2 (aldehyde dehydrogenase 2 family member)
- ARC (activity regulated cytoskeleton associated protein)
- ARL4A (ARF like GTPase 4A)
- ASNS (asparagine synthetase (glutamine-hydrolyzing))
- ASS1 (argininosuccinate synthase 1)
- ATF3 (activating transcription factor 3)
- ATF4 (activating transcription factor 4)
- BAMBI (BMP and activin membrane bound inhibitor)
- BRD2 (bromodomain containing 2)
- BRD4 (bromodomain containing 4)
- BTG2 (BTG anti-proliferation factor 2)
- CALD1 (caldesmon 1)
- CAVIN1 (caveolae associated protein 1)
- CCL19 (C-C motif chemokine ligand 19)
- CCL4 (C-C motif chemokine ligand 4)
- CCN1 (cellular communication network factor 1)
- CCN2 (cellular communication network factor 2)
- CCNL1 (cyclin L1)
- CD200 (CD200 molecule)
- CD69 (CD69 molecule)
- CDC25A (cell division cycle 25A)
- CDKN1A (cyclin dependent kinase inhibitor 1A)
- CEMIP2 (cell migration inducing hyaluronidase 2)
- CHAC1 (ChaC glutathione specific gamma-glutamylcyclotransferase 1)
- CHST11 (carbohydrate sulfotransferase 11)
- CITED2 (Cbp/p300 interacting transactivator with ED-rich tail 2)
- CLU (clusterin)
- COL2A1 (collagen type II alpha 1 chain)
- COL4A1 (collagen type IV alpha 1 chain)
- COL5A2 (collagen type V alpha 2 chain)
- COL9A3 (collagen type IX alpha 3 chain)
- COMP (cartilage oligomeric matrix protein)
- CRISPLD2 (cysteine rich secretory protein LCCL domain containing 2)
- CTSZ (cathepsin Z)
- CXCL13 (C-X-C motif chemokine ligand 13)
- CXCL9 (C-X-C motif chemokine ligand 9)
- CXCR4 (C-X-C motif chemokine receptor 4)
- DACT1 (dishevelled binding antagonist of beta catenin 1)
- DDIT4 (DNA damage inducible transcript 4)
- DLX2 (distal-less homeobox 2)
- DLX5 (distal-less homeobox 5)
- DNAJB1 (DnaJ heat shock protein family (Hsp40) member B1)
- DUSP1 (dual specificity phosphatase 1)
- DUSP2 (dual specificity phosphatase 2)
- EFEMP1 (EGF-like fibulin extracellular matrix protein 1)
- EFHD1 (EF-hand domain family member D1)
- EGR1 (early growth response 1)
- EGR3 (early growth response 3)
- EIF1 (eukaryotic translation initiation factor 1)
- FABP4 (fatty acid binding protein 4)
- FKBP11 (FKBP prolyl isomerase 11)
- FOS (Fos proto-oncogene, AP-1 transcription factor subunit)
- FOSB (FosB proto-oncogene, AP-1 transcription factor subunit)
- GADD45A (growth arrest and DNA damage inducible alpha)
- GADD45B (growth arrest and DNA damage inducible beta)
- GNAS (GNAS complex locus)
- GPATCH8 (G-patch domain containing 8)
- GPX3 (glutathione peroxidase 3)
- H2AX (H2A.X variant histone)
- HBEGF (heparin binding EGF like growth factor)
- HERPUD1 (homocysteine inducible ER protein with ubiquitin like domain 1)
- HLA-E (major histocompatibility complex, class I, E)
- HMGCS1 (3-hydroxy-3-methylglutaryl-CoA synthase 1)
- HMOX1 (heme oxygenase 1)
- HSPA6 (heat shock protein family A (Hsp70) member 6)
- ID1 (inhibitor of DNA binding 1)
- ID2 (inhibitor of DNA binding 2)
- ID3 (inhibitor of DNA binding 3)
- IER2 (immediate early response 2)
- IER5 (immediate early response 5)
- IFI27 (interferon alpha inducible protein 27)
- IGFBP3 (insulin like growth factor binding protein 3)
- IGFBP4 (insulin like growth factor binding protein 4)
- IGFBP7 (insulin like growth factor binding protein 7)
- IGHM (immunoglobulin heavy constant mu)
- IGKV1-5 (immunoglobulin kappa variable 1-5)
- IGKV3-20 (immunoglobulin kappa variable 3-20)
- IGKV4-1 (immunoglobulin kappa variable 4-1)
- IGL (immunoglobulin lambda locus)
- IGLJ3 (immunoglobulin lambda joining 3)
- IKZF1 (IKAROS family zinc finger 1)
- ITM2A (integral membrane protein 2A)
- JMJD6 (jumonji domain containing 6, arginine demethylase and lysine hydroxylase)
- JUN (Jun proto-oncogene, AP-1 transcription factor subunit)
- JUNB (JunB proto-oncogene, AP-1 transcription factor subunit)
- KCTD5 (potassium channel tetramerization domain containing 5)
- KLF2 (KLF transcription factor 2)
- KLF4 (KLF transcription factor 4)
- KLHL21 (kelch like family member 21)
- KRT23 (keratin 23)
- LAMP5 (lysosome associated membrane protein 5)
- LOC388796
- MSX1 (msh homeobox 1)
- MT1M (metallothionein 1M)
- MT1X (metallothionein 1X)
- NR4A1 (nuclear receptor subfamily 4 group A member 1)
- NR4A2 (nuclear receptor subfamily 4 group A member 2)
- NUPR1 (nuclear protein 1, transcriptional regulator)
- ODC1 (ornithine decarboxylase 1)
- PEG3 (paternally expressed 3)
- PENK (proenkephalin)
- PLAAT3 (phospholipase A and acyltransferase 3)
- PMAIP1 (phorbol-12-myristate-13-acetate-induced protein 1)
- PMP22 (peripheral myelin protein 22)
- PPP1R15A (protein phosphatase 1 regulatory subunit 15A)
- PROM1 (prominin 1)
- PTGER4 (prostaglandin E receptor 4)
- RASA4 (RAS p21 protein activator 4)
- RBP4 (retinol binding protein 4)
- RELB (RELB proto-oncogene, NF-kB subunit)
- RGS1 (regulator of G protein signaling 1)
- RGS16 (regulator of G protein signaling 16)
- RHOB (ras homolog family member B)
- RHOBTB3 (Rho related BTB domain containing 3)
- RRAGD (Ras related GTP binding D)
- RUNX3 (RUNX family transcription factor 3)
- SELE (selectin E)
- SERPINE1 (serpin family E member 1)
- SERPING1 (serpin family G member 1)
- SFN (stratifin)
- SGK1 (serum/glucocorticoid regulated kinase 1)
- SIK1 (salt inducible kinase 1)
- SLC39A14 (solute carrier family 39 member 14)
- SLC5A6 (solute carrier family 5 member 6)
- SLC7A5 (solute carrier family 7 member 5)
- SRSF6 (serine and arginine rich splicing factor 6)
- SRSF7 (serine and arginine rich splicing factor 7)
- STAT1 (signal transducer and activator of transcription 1)
- STC2 (stanniocalcin 2)
- TCF4 (transcription factor 4)
- TFPI2 (tissue factor pathway inhibitor 2)
- TGFBI (transforming growth factor beta induced)
- TMEM204 (transmembrane protein 204)
- TNFAIP3 (TNF alpha induced protein 3)
- TOB2 (transducer of ERBB2, 2)
- TRA2B (transformer 2 beta homolog)
- TXNL4B (thioredoxin like 4B)
- UBE2S (ubiquitin conjugating enzyme E2 S)
- VWF (von Willebrand factor)
- WARS1 (tryptophanyl-tRNA synthetase 1)
- ZFP36 (ZFP36 zinc finger CCCH-type)

Down-regulated or lower (120):
ABCC4 ABCD3 ACP6 ADAM10 ADD3 AHR AKAP11 AKR1C3 ALOX5 ANKRD46 ANPEP AQP3 ARHGAP29 ARHGEF3 ATP6V1A CAMK2N1 CASP8 CAT CD24 CD46 CD58 CD9 CDK14 CDK19 CDKN1B
CEACAM6 CIB1 CLIC4 COPA COX7B CRYBG1 CRYZ CSTA DCAF6 DMXL1 DNAJC12 DPY19L4 DUSP6 EIF2S3 EREG ETV1 F2RL1 FASTKD5 GALNT7 HOPX HPGD HS2ST1 IFNGR1 IL1RN KLHL9
LAMA3 LGALS3 LOC339290 LRIG1 LRRC17 METTL18 MKKS MME MPZL2 MRTFB MSMO1 MYBPC1 NAMPT NAT1 NFIB NMI NRIP1 PANK3 PBX1 PCP4 PDP1 PEX11A PI3 PLCB1 POLD4
PRDX3 PREPL PSD3 PTGS1 RAB13 RBM47 RIN2 RPP38 RPRD1A S100A4 S100A8 S100A9 SATB1 SC5D SCD SCP2 SEL1L3 SERPINB6 SESN1 SH3YL1 SKAP2 SLC5A3 SNX13 SORL1 ST3GAL6
ST6GAL1 STEAP1 SVIL TACSTD2 TARP TDP2 TFEC TM4SF1 TMEM135 TMEM50B TMX4 TNNT1 TPD52L1 TRIM2 TSC22D1 TSPAN6 WASHC4 WNT5A WWTR1 ZBED5
